Organism: Homo sapiens
Source: Harmonizome dataset LINCS L1000 CMAP Signatures of Differentially Expressed Genes for Small Molecules
Set type: small molecule perturbation
Association: gene-small molecule associations by differential expression of gene following small molecule perturbation
Measurement: gene expression by L1000 assay

Increased expression (37):
- VAMP8 (vesicle associated membrane protein 8)
- PON3 (paraoxonase 3)
- MAN1A1 (mannosidase alpha class 1A member 1)
- FTH1 (ferritin heavy chain 1)
- CD40 (CD40 molecule)
- LOC100505650
- CIAO3 (cytosolic iron-sulfur assembly component 3)
- PSD3 (pleckstrin and Sec7 domain containing 3)
- RGCC (regulator of cell cycle)
- MEST (mesoderm specific transcript)
- CTBP2 (C-terminal binding protein 2)
- CTNND1 (catenin delta 1)
- PLA2G4A (phospholipase A2 group IVA)
- DTX4 (deltex E3 ubiquitin ligase 4)
- MSLN (mesothelin)
- TBC1D9 (TBC1 domain family member 9)
- BMP4 (bone morphogenetic protein 4)
- EPAS1 (endothelial PAS domain protein 1)
- CD24 (CD24 molecule)
- DENND1B (DENN domain containing 1B)
- ARG2 (arginase 2)
- OLFM4 (olfactomedin 4)
- TRIM2 (tripartite motif containing 2)
- MPO (myeloperoxidase)
- ARNT2 (aryl hydrocarbon receptor nuclear translocator 2)
- 1060P11.3
- FGFR2 (fibroblast growth factor receptor 2)
- ADIRF (adipogenesis regulatory factor)
- CPE (carboxypeptidase E)
- GSN (gelsolin)
- MME (membrane metalloendopeptidase)
- MMP9 (matrix metallopeptidase 9)
- ELANE (elastase, neutrophil expressed)
- CFD (complement factor D)
- CHST15 (carbohydrate sulfotransferase 15)
- GUCY1A1 (guanylate cyclase 1 soluble subunit alpha 1)
- JCHAIN (joining chain of multimeric IgA and IgM)

Decreased expression (20):
- BEX3 (brain expressed X-linked 3)
- CD59 (CD59 molecule (CD59 blood group))
- CHL1 (cell adhesion molecule L1 like)
- FABP5 (fatty acid binding protein 5)
- FAM30A (family with sequence similarity 30 member A)
- FSTL1 (follistatin like 1)
- LAPTM4B (lysosomal protein transmembrane 4 beta)
- LIPG (lipase G, endothelial type)
- LPL (lipoprotein lipase)
- LY6D (lymphocyte antigen 6 family member D)
- ME1 (malic enzyme 1)
- PI3 (peptidase inhibitor 3)
- RBP1 (retinol binding protein 1)
- REEP5 (receptor accessory protein 5)
- RPL36 (ribosomal protein L36)
- SLC7A1 (solute carrier family 7 member 1)
- SPRR2B (small proline rich protein 2B)
- TFF1 (trefoil factor 1)
- TFF3 (trefoil factor 3)
- TNC (tenascin C)

Gene set: BRD-K95842463_-666_A375_6.0_h_10.0_um
